# CPC010 PC3 24H-BRD-K73951926-10.0

Organism: Homo sapiens
Source: Enrichr library LINCS L1000 Chem Pert
Set type: genes differentially expressed after treatment with a drug or compound
Resource: https://clue.io/

Up-regulated or higher (22):
SYK ZWINT COCH ABL1 GRWD1 ZWILCH ARHGAP22 CHRDL1 DNAI2 CRISP1 PPFIBP2 ARHGAP19 GNB5 ANK1 PATJ CTBP2 CA12 HTR5A TAPBPL PLCE1 AKR1C3 NOTCH1

Down-regulated or lower (11):
- ACTB (actin beta)
- APRT (adenine phosphoribosyltransferase)
- C2CD2 (C2 calcium dependent domain containing 2)
- CACNB2 (calcium voltage-gated channel auxiliary subunit beta 2)
- CCL5 (C-C motif chemokine ligand 5)
- CELA2B (chymotrypsin like elastase 2B)
- DKC1 (dyskerin pseudouridine synthase 1)
- GABRR2 (gamma-aminobutyric acid type A receptor subunit rho2)
- LIN7A (lin-7 cell polarity scaffold A)
- PMM2 (phosphomannomutase 2)
- SKIC2 (SKI2 subunit of superkiller complex)
